Organism: Homo sapiens
Source: Harmonizome dataset LINCS L1000 CMAP Signatures of Differentially Expressed Genes for Small Molecules
Set type: small molecule perturbation
Association: gene-small molecule associations by differential expression of gene following small molecule perturbation
Measurement: gene expression by L1000 assay

Increased expression (328):
1060P11.3, AAMDC, ABAT, ABCF3, ABCG1, ACKR3, ACOT7, ACSL3, ACTR6, ADA, ADCY9, AKR1B1, ALDH4A1, ALDH6A1, ALDOC, AMDHD2, ANO10, AQP1, ARHGAP29, ARMCX1, ASMTL, ASS1, ATF3, ATG2A, ATP6V0C,
ATP6V0D1, ATP6V1C1, ATP6V1D, ATP6V1E1, ATP6V1G1, BBOX1, BEX4, BMP4, BPGM, BTG2, C14orf132, CA2, CALM1, CAMK2G, CAP1, CAPN3, CASP10, CASP7, CCDC28A, CCNA1, CD24, CD47, CD9, CDK19, CDK5RAP3,
CDKN1A, CDKN1C, CETN2, CHST15, CITED2, CLDN3, CLDND1, CLIC5, CLNS1A, COG5, COMP, CPM, CPVL, CRABP2, CRISPLD2, CSTA, CTSA, CTSV, CXCR4, CYB5R1, CYBB, CYFIP2, DHCR7, DHRS2, DIPK1A,
DNAJB1, DNAJB4, DNAJC6, DNTT, DPM1, EDNRB, EFNB2, EGR1, EIF5A, ENAH, ENPP4, EPB41L3, EPHX1, EZR, FABP7, FADS3, FAM117A, FDFT1, FEZ1, FGF9, FGFR4, FHL1, FKBP1B, FOS, FOSB,
FOXO4, FUCA1, G0S2, G6PD, GABARAPL2, GADD45B, GALNT6, GATM, GCDH, GDPD5, GET1, GM2A, GMCL1, GNAI2, GNG7, GNS, GPD1L, GPNMB, GPR137B, GPRC5B, GPX3, GRN, GSDMB, GSN, GSTA1,
H1-2, H2AC6, H2BC21, H2BC5, H3C10, H4C8, HCAR3, HECA, HK1, HLA-DQA1, HLTF, HMGCR, HMGCS1, HS3ST2, HSPA1A, HSPA6, ID2, IDI1, IFI27, IFI6, IFIT1, IFITM1, IFT57, IGFBP3, INSIG1,
IRF7, ISG15, ISYNA1, JAG1, JUND, KCTD12, KIF1A, KLHL24, KLK5, L1CAM, LAMP1, LGMN, LIPA, LPIN1, MAF, MAGEA3, MAGEA6, MAGEB2, MAGEH1, MAN1A1, MAN2B1, MAOB, MAP1A, MAP1LC3B, MAPRE2,
MARCHF2, MAST3, MCOLN1, METRN, MMP1, MPP1, MSMO1, MSX1, MXI1, NAT8, NEAT1, NEB, NEU1, NLRP2, NME5, NMT2, NOSIP, NPC1, NPC2, NPL, NRN1, NSMF, OAT, OPN3, OSBPL10,
OSR2, OSTM1, PBXIP1, PCK1, PCMT1, PCSK1N, PDCD6, PDLIM3, PECAM1, PEG10, PEG3, PIK3CD, PIK3R3, PIK3R4, PLA2G15, PLCG2, PLD3, PLEKHB1, PLPBP, PNMA8A, POLG2, POP5, PPARD, PRAF2, PRG2,
PRKACA, PRKAR2B, PRUNE2, PSAP, PSMD2, PTGER4, PTGS1, PTPN1, RAB11FIP1, RAB7A, RABAC1, RAD9A, RAP1GAP, RASA4, RCAN1, REEP1, RHOA, RHOB, RIDA, RIOK3, RMC1, ROGDI, RPS6KA2, RRAGD, RUBCN,
RUBCNL, S100A8, S100A9, SAT1, SC5D, SCG2, SCGB1D2, SCGB2A2, SCPEP1, SEPHS2, SERPINA5, SERPINI1, SFN, SGCE, SH3BGRL3, SKIC2, SLC25A4, SLC2A5, SLC2A6, SLC3A1, SLC6A8, SMYD3, SNN, SP110, SPINK2,
SQLE, SRP54, SRPK2, SRPX, SRSF6, SSR3, SST, ST3GAL5, STAT1, STK17A, STX7, STXBP1, SULT1C2, SUN1, SURF1, TBXA2R, TCTA, THEMIS2, TIAM1, TIMP3, TKTL1, TM7SF2, TMEM45A, TPD52, TPP1,
TPST2, TRIM36, TSPAN13, TSPAN7, TUBB2A, TUBB2B, TUFT1, TXNIP, UBE2N, UBE4A, UBL5, UCHL1, VAMP1, VAMP7, VAT1, VTCN1, WASHC4, WDR47, WDTC1, WFS1, WIPI1, XIST, YKT6, YPEL5, ZDHHC11,
ZFP36, ZNF331, ZNF91

Decreased expression (449):
BEX3, DCK, ESR1, KIF20A, LAMA4, COL4A5, CA12, LRRC41, SNRPE, EFS, YWHAE, AUTS2, MET, TDP1, USP13, CDC25B, IRAK1, MCM3, AURKA, TBL1XR1, MYH11, TM4SF1, JADE1, PSMB8, DERA,
CKS2, GLIPR1, NBN, NUSAP1, ZNF532, CCNA2, KRT15, P4HTM, KIF18B, NRIP1, CDCA8, MCM10, H2AX, KIF2C, ID1, LMNB2, LCN2, HJURP, H2AZ1, DDB2, C3, DEK, PIP, CEACAM5, TFF1,
AGR2, USP1, SCEL, KEAP1, KRT18, IGFBP6, SCRN1, ST7, SUV39H1, IL7R, PPP1R14B, PGM1, CEP55, BARD1, ITGB5, CTPS1, HMGA1, CST3, GABRP, STIL, EPN2, HOXB7, TMPO, DDAH1, TPM1,
TGFBR2, SPR, DPYSL3, UCK2, CDK1, STAT6, RPS4Y1, MSLN, HOXB2, MZT2B, RAD54B, SMC4, MLPH, LPP, UGDH, MAD2L1, CYBRD1, TPBG, CCL19, IGF2BP3, PLS3, MDFIC, COL18A1, ANK3, MINDY1,
SERPINA1, HMMR, SCNN1A, CHD1L, MRPL15, CENPU, PGAM1, GRB14, SRSF7, SLC7A1, MCM6, RRM1, DDX3Y, NFKB1, ALDH1A1, HSD17B11, NMI, ATAD2, CDC25A, IGF1, IGHD, HMGB2, S100A2, SLCO4A1, PLAGL1,
MAFF, PDZK1IP1, KIF23, SINHCAF, TLE1, ARHGEF2, LOXL2, NTS, MKI67, SMAD3, TACC2, NR2F2, GINS1, PTBP1, DTL, SFTPA2, TLK1, MCM4, CHEK1, USP7, CENPN, AHNAK, NETO2, HSPD1, HNMT,
EPHA2, TNFAIP6, PCLAF, BMAL2, ASPM, TIMELESS, IFI16, CENPF, ALDH3A1, CYP1B1, GPRC5A, ANXA1, OXTR, KPNB1, CXCL2, CDKN2A, PLOD2, ADORA2B, SORBS2, TGM2, PTGES, TYMS, CDKN2C, BDH1, SFRP1,
HGSNAT, SPRY2, ALDH5A1, WSB2, CELF2, AKR1C3, TNFRSF10B, STEAP1, CFLAR, CDC20, GZMB, DLC1, DTYMK, CDCA3, WEE1, FBXO11, ZMYND11, YBX3, PLK1, PRDX4, DPYD, TP53I3, PBK, SLC25A15, POLE2,
PIMREG, LAMC1, NSMAF, DDIT4, LAMB1, CAST, DENND2D, RPL27A, MGST2, LAMB3, RAD51, CXCL1, SERPINB1, FOSL1, HNRNPD, TACC3, GPX2, ADI1, LMNB1, SENP6, BUB1, RBMX, NPY1R, FEN1, KIF14,
BAZ1A, EXOSC8, MTHFD1, AURKB, PRC1, BIRC5, CKAP4, BHLHE40, CAPN2, NSD2, PIGB, TOP2A, CTSC, SLC39A8, TLCD3A, S100A10, NKX3-1, TXNDC9, MYOF, BASP1, RPS11, EPCAM, PRPS2, CXCL5, DARS1,
PTTG1, TFPI2, RPL38, FBXO5, COL4A2, DLK1, IGKC, TCEAL9, FANCI, SLCO1B3, DUT, FBLN1, DKK1, HOXC6, TP53, NCAPH, CXCL8, SFPQ, MUC16, NID1, TCIM, TFDP1, DENND1B, TTK, CENPM,
NCOR1, HMGB1, DLG5, XBP1, IGFBP4, CENPA, SORBS3, SPDEF, NIBAN1, TUBB, MCM7, RRM2, HNRNPAB, CCND1, KRT19, TFF3, NDC80, RAD51AP1, SPDL1, ZBTB38, NEIL3, SPC25, SQOR, NNMT, ALG5,
ALDH1A3, EGFR, NUP62, ITGB4, PTX3, IGFBP7, MYC, PERP, RACGAP1, CFI, RCN1, PDGFC, BAG2, NFKBIA, DRAM1, TNPO1, RAN, MYO5C, RPL37A, SHCBP1, TSPAN8, CDCA4, ECT2, CDC45, EFEMP1,
ZWINT, CTPS2, AKR1C2, VCAN, SPAG5, MZT2A, CLIC1, MCCC2, POSTN, PLSCR4, FST, PDE4D, FNDC3B, PON2, SLC16A3, MUC1, DCTD, ALCAM, TNFAIP2, CFH, CST1, MAPK13, COL4A6, LGALS1, KRT8,
LAMC2, CRYZ, ROBO1, CBFB, OIP5, RBMS1, CDK4, PLK4, HELLS, FHL2, IGFBP1, PLAC8, FMO2, TRIP6, MRPS35, GBE1, JADE2, USP22, VEGFA, FGF2, MCM2, VAV3, MOCOS, HP, CEBPD,
IFRD2, TNS3, NUP85, STAG2, MAP1B, NCAPG, ANXA3, ATF1, ENOSF1, TMF1, HDGF, EIF5, PTMA, MYBL2, TEAD4, SLC35F2, ITPR3, GTSE1, CCNB2, NEK2, FOXM1, CRIM1, TRIP13, P3H2, KIF4A,
LPGAT1, ANP32B, GINS2, SREK1, CKS1B, COCH, HDGFL3, DEPDC1, RPP25, SLC7A11, CD58, TGIF1, WNT5A, MCM5, FSTL1, MUC5B, KIF11, KIF18A, EMP3, COL4A1, KIF15, CENPE, GEMIN4, KYNU, ERBB2,
TGFBI, S100A11, SMAGP, PHLDA1, ATF5, DLGAP5, CLU, AXL, MLLT11, TPX2, NUP50, OBSL1, KRT7, INAVA, CCNB1, DNAJC9, TFPI, SRSF1, CDT1, CCL2, HES1, ESPL1, C1R, CERS2

Gene set: BRD-A19037878_trichostatin A_HCC515_24.0_h_10.0_um
